BRD-K03213425
Homo sapiens, Harmonizome dataset LINCS L1000 CMAP Chemical Perturbation Consensus Signatures

Set type: small molecule perturbation
Association: gene-small molecule associations by differential expression of gene following small molecule perturbation
Measurement: gene expression by L1000 assay

Increased expression (50):
- RAB11FIP2 (RAB11 family interacting protein 2)
- NGRN (neugrin, neurite outgrowth associated)
- SNX1 (sorting nexin 1)
- SORBS1 (sorbin and SH3 domain containing 1)
- VIPAS39 (VPS33B interacting protein, apical-basolateral polarity regulator, spe-39 homolog)
- MLH1 (mutL homolog 1)
- EDRF1 (erythroid differentiation regulatory factor 1)
- TMEM158 (transmembrane protein 158)
- PRC1 (protein regulator of cytokinesis 1)
- MOSPD2 (motile sperm domain containing 2)
- CNN1 (calponin 1)
- BTK (Bruton tyrosine kinase)
- ENOSF1 (enolase superfamily member 1)
- MFAP3 (microfibril associated protein 3)
- POPDC2 (popeye domain cAMP effector 2)
- CEP170 (centrosomal protein 170)
- HCP5 (HLA complex P5)
- RARRES1 (retinoic acid receptor responder 1)
- ZNF248 (zinc finger protein 248)
- MAT2A (methionine adenosyltransferase 2A)
- ENGASE (endo-beta-N-acetylglucosaminidase)
- EFNA1 (ephrin A1)
- RSAD1 (radical S-adenosyl methionine domain containing 1)
- KCNAB1 (potassium voltage-gated channel subfamily A regulatory beta subunit 1)
- BLVRB (biliverdin reductase B)
- PCP4 (Purkinje cell protein 4)
- AAR2 (AAR2 splicing factor)
- UNC5B (unc-5 netrin receptor B)
- DES (desmin)
- PLCL1 (phospholipase C like 1 (inactive))
- ARHGAP6 (Rho GTPase activating protein 6)
- ATP6V1D (ATPase H+ transporting V1 subunit D)
- PRAMEF12 (PRAME family member 12)
- ELP5 (elongator acetyltransferase complex subunit 5)
- SPOP (speckle type BTB/POZ protein)
- MYL4 (myosin light chain 4)
- DRD2 (dopamine receptor D2)
- SEC23IP (SEC23 interacting protein)
- RIPOR2 (RHO family interacting cell polarization regulator 2)
- ZNF710 (zinc finger protein 710)
- MRC2 (mannose receptor C-type 2)
- DOCK4 (dedicator of cytokinesis 4)
- STC1 (stanniocalcin 1)
- SOX9 (SRY-box transcription factor 9)
- DET1 (DET1 partner of COP1 E3 ubiquitin ligase)
- HMG20A (high mobility group 20A)
- HCCS (holocytochrome c synthase)
- SELENBP1 (selenium binding protein 1)
- PHOX2B (paired like homeobox 2B)
- PDZRN3 (PDZ domain containing ring finger 3)

Decreased expression (105):
FBXO11, ADCY10, ELOVL6, PTK2, NFATC3, CYP27B1, YEATS4, SLC17A6, CYP26B1, CNTN5, LAMA1, ZNF780B, PCCB, NOX3, ENOPH1, STYK1, SBNO1, NKX2-2, BCL2L11, PMP2, GAPDHS, DNAJC28, TRMT9B, SLC1A4, ZNF749,
CALCR, POU4F2, ANKRD36BP2, DENND2D, CYP19A1, MCUR1, HOXA2, TMC7, GLRA1, ADAMTS20, SLC35F5, MCF2L2, TDRKH, GP6, ABCA11P, MAPK13, DDX25, TLL1, RAVER2, CNMD, ZNF208, OGFOD1, FCGR1A, STAMBPL1, FAM131B,
RAD21L1, RARS2, TAF13, SYCP1, WDHD1, VHL, ATP11A, CADPS, NALF2, F11R, KRTAP9-9, IGF2BP3, XIC, H1-4, MUC7, PTGDR2, CD14, MARK1, KCNH6, MRPS18C, IGF2BP1, MMP20, AMELY, LIMA1, MYEF2,
OR2W1, RUSC1, ART4, POLR1C, INHBC, PIWIL1, TRPC3, RPRD2, CAMK2N1, CLEC2D, PAX4, FAM13C, IL13RA1, TXNIP, H2BC15, ZNF391, ZFP69B, CT62, RAD51AP1, CPLX2, FXN, MTR, PTHLH, MATN3, PKD2L2,
PSMD4, GS1-600G8.3, BRINP2, ZNF142, SCN1A
